Organism: Homo sapiens
Source: Harmonizome dataset LINCS L1000 CMAP Signatures of Differentially Expressed Genes for Small Molecules
Set type: small molecule perturbation
Association: gene-small molecule associations by differential expression of gene following small molecule perturbation
Measurement: gene expression by L1000 assay

Increased expression (23):
SORL1 MATN2 1060P11.3 NTRK2 LTBP1 MYBPC1 PSMD10 ACTA2 SLC1A1 TPM2 LY6D CRABP2 GAS1 IL1RN KDM3A IFNGR1 SESN1 ANO1 NRIP3 ALDH5A1 CDH11 SEL1L3 CX3CR1

Decreased expression (30):
ABAT, ADH1B, AGR2, CAPN1, CD200, CXCL9, DDIT4, FLRT3, FOLR1, GATA3, GNAS, ID1, IGFBP5, IGL, LAMB1, LMO3, LUC7L3, MAN1C1, MAT2A, NME4, PPP1R3C, PTGER4, RRS1, SCD, SLC6A14,
STC1, STK26, VAV3, YTHDF1, ZNF512B

Set: BRD-K63068307_ZSTK-474_LNCAP_3_h_0.04_um
